Organism: Homo sapiens
Source: Harmonizome dataset LINCS L1000 CMAP Chemical Perturbation Consensus Signatures
Set type: small molecule perturbation
Association: gene-small molecule associations by differential expression of gene following small molecule perturbation
Measurement: gene expression by L1000 assay

Increased expression (15):
TJP1 RUNX1T1 CEP68 MFGE8 R3HDM1 FAM131B DZANK1 ZNF133 TCF4 UBXN4 MAN2B1 NCKIPSD MAVS PRKCH AKAP11

Decreased expression (37):
- SRC (SRC proto-oncogene, non-receptor tyrosine kinase)
- TYROBP (transmembrane immune signaling adaptor TYROBP)
- PMFBP1 (polyamine modulated factor 1 binding protein 1)
- RAB32 (RAB32, member RAS oncogene family)
- SPTBN4 (spectrin beta, non-erythrocytic 4)
- SH2D3C (SH2 domain containing 3C)
- IGSF6 (immunoglobulin superfamily member 6)
- S100P (S100 calcium binding protein P)
- LST1 (leukocyte specific transcript 1)
- BMP5 (bone morphogenetic protein 5)
- SLC66A3 (solute carrier family 66 member 3)
- CD48 (CD48 molecule)
- GK3 (glycerol kinase 3)
- FSTL4 (follistatin like 4)
- OTULINL (OTU deubiquitinase with linear linkage specificity like)
- PIGR (polymeric immunoglobulin receptor)
- SCNM1 (sodium channel modifier 1)
- GTF2F2 (general transcription factor IIF subunit 2)
- YRDC (yrdC N6-threonylcarbamoyltransferase domain containing)
- SZRD1 (SUZ RNA binding domain containing 1)
- FOXF1 (forkhead box F1)
- CGA (glycoprotein hormones, alpha polypeptide)
- BRIX1 (biogenesis of ribosomes BRX1)
- PARK7 (Parkinsonism associated deglycase)
- NRIP3 (nuclear receptor interacting protein 3)
- NCF4 (neutrophil cytosolic factor 4)
- BLK (BLK proto-oncogene, Src family tyrosine kinase)
- CCRL2 (C-C motif chemokine receptor like 2)
- HPGDS (hematopoietic prostaglandin D synthase)
- LHPP (phospholysine phosphohistidine inorganic pyrophosphate phosphatase)
- COMMD9 (COMM domain containing 9)
- POLR2C (RNA polymerase II subunit C)
- EFR3B (EFR3 homolog B)
- ATP5MJ (ATP synthase membrane subunit j)
- ST20 (suppressor of tumorigenicity 20)
- VWA7 (von Willebrand factor A domain containing 7)
- CRTC1 (CREB regulated transcription coactivator 1)

Gene set: BRD-K77901830
